Gene list: Genes Changed Upon Heat Shock In Quadriceps Of R6/2 Mice GSE95602
Species: Mus musculus
Database: Enrichr library HDSigDB Mouse 2021
Study: GSE95602
Set type: gene signatures collected for Huntington's disease research
Resource: https://www.hdinhd.org/

Genes (55):
- Acvr1b (activin A receptor, type 1B)
- Apoa4 (apolipoprotein A-IV)
- Arhgap18 (Rho GTPase activating protein 18)
- Btbd16 (BTB domain containing 16)
- Cdx4 (caudal type homeobox 4)
- Cfap299 (cilia and flagella associated protein 299)
- Chtf8 (CTF8, chromosome transmission fidelity factor 8)
- Cplx4 (complexin 4)
- Cpn1 (carboxypeptidase N, polypeptide 1)
- Crebl2 (cAMP responsive element binding protein-like 2)
- Crocc (ciliary rootlet coiled-coil, rootletin)
- Cxcr2 (C-X-C motif chemokine receptor 2)
- Dnaja1 (DnaJ heat shock protein family (Hsp40) member A1)
- E2f7 (E2F transcription factor 7)
- Efnb3 (ephrin B3)
- F10 (coagulation factor X)
- Fgfr3 (fibroblast growth factor receptor 3)
- Foxn4 (forkhead box N4)
- Gadd45g (growth arrest and DNA-damage-inducible 45 gamma)
- Gdpd2 (glycerophosphodiester phosphodiesterase domain containing 2)
- Hsd3b9 (hydroxy-delta-5-steroid dehydrogenase, 3 beta- and steroid delta-isomerase 9)
- Kctd11 (potassium channel tetramerisation domain containing 11)
- Kctd7 (potassium channel tetramerisation domain containing 7)
- Lamp5 (lysosomal-associated membrane protein family, member 5)
- Lnx1 (ligand of numb-protein X 1)
- Lrrc7 (leucine rich repeat containing 7)
- Mc1r (melanocortin 1 receptor)
- Mogat1 (monoacylglycerol O-acyltransferase 1)
- Neurog2 (neurogenin 2)
- Nkx2-3 (NK2 homeobox 3)
- Oprl1 (opioid receptor-like 1)
- Otub2 (OTU domain, ubiquitin aldehyde binding 2)
- Ovol1 (ovo like zinc finger 1)
- Pbxip1 (pre B cell leukemia transcription factor interacting protein 1)
- Pitx3 (paired-like homeodomain transcription factor 3)
- Pls1 (plastin 1 (I-isoform))
- Pnmt (phenylethanolamine-N-methyltransferase)
- Prima1 (proline rich membrane anchor 1)
- Prkcg (protein kinase C, gamma)
- Rab33a (RAB33A, member RAS oncogene family)
- Rapgef5 (Rap guanine nucleotide exchange factor (GEF) 5)
- Rarb (retinoic acid receptor, beta)
- Rin2 (Ras and Rab interactor 2)
- Sh2b3 (SH2B adaptor protein 3)
- Slc22a8 (solute carrier family 22 (organic anion transporter), member 8)
- Slc25a25 (solute carrier family 25 (mitochondrial carrier, phosphate carrier), member 25)
- Slc30a1 (solute carrier family 30 (zinc transporter), member 1)
- Slc7a8 (solute carrier family 7 (cationic amino acid transporter, y+ system), member 8)
- Tafa1 (TAFA chemokine like family member 1)
- Tinagl1 (tubulointerstitial nephritis antigen-like 1)
- Tmem252 (transmembrane protein 252)
- Tmem40 (transmembrane protein 40)
- Tmem59l (transmembrane protein 59-like)
- Wbp1l (WW domain binding protein 1 like)
- Zmynd10 (zinc finger, MYND domain containing 10)
